Nateglinide
Homo sapiens, Enrichr library Proteomics Drug Atlas 2023

Set type: proteins whose abundance changes after treatment with a compound
Resource: https://www.nature.com/articles/s41587-022-01539-0

Up-regulated or higher (143):
ANKRD2 SLC3A2 MCPH1 CYBRD1 PPARD LIN7A RPGR RPA2 MTCH2 S100A4 SPCS1 TRIB3 PAAF1 PAFAH1B2 SRSF8 YBX3 WDR6 MED19 SELENOI ATPAF2 RGN POLA2 FKBP4 RAD52 DCHS1
RC3H2 EIF4E2 DOCK4 HNRNPA3 PNPO MTIF3 ONECUT3 ZNF532 DHDDS AGFG1 TFCP2 PARP8 IDH3G RPL30 INAVA ZNF280B NPHP3 SPIRE1 ZNF483 NFYA ZNF185 E2F8 TRIM15 ZSWIM6 CDC50A
CEPT1 PRKACB USP11 FBXW8 TRIM26 DNAH6 MRPL43 RPS21 SKIL RPE IFT70A BRCC3 HNRNPA2B1 GLI2 PRPS1 ZC3H10 SPINT2 RPL37A STX12 PIP PRDX4 SLC25A30 ZNF263 GLS MCRIP2
DYNLT3 NDUFAB1 ETAA1 TRIM29 ELOC BSG SLC41A1 GPT2 PPP3CB LTN1 PRKD3 MAIP1 OGFOD3 EXOSC2 ROGDI SPPL2A IFT22 CINP IFFO2 ABCA3 XDH PKHD1 SUMO1 COPS7A POLR1D
MGLL NIPSNAP1 FLCN KCTD5 RNF2 COMMD2 FKBP1A KLHL5 TREX1 ZNF91 TRMT6 PGPEP1 FKBP2 PIGH WNT10B PRDM10 HAS3 NAA38 PTPMT1 CYB5B ZNF320 ESAM MYO18B B2M ZBTB1
CD81 NT5C WDR20 MEMO1 SNRPD1 TMPO KMT2B PIGX GREB1 PSPH CNPY2 NOP10 TSLIG3C FUNDC1 HERPUD1 IGFN1 CHAC1 MICOS10

Down-regulated or lower (144):
ACVR2A, ADAMTS14, ADIRF, AGPAT2, ANKRD13B, ANKS6, ANTXR2, ATF1, ATP6V1F, BAG4, BAHD1, BHMT, BICRAL, BRF2, BTG3, CASP9, CCDC9B, CCNF, CCPG1, CDKN1B, CEMIP, CHKB, CLIC3, CMC4, COA4,
COMMD8, CPE, CYB5A, DAP, DEDD, DOCK11, DTWD1, DYNC2LI1, EGR1, EIF4EBP2, ELF4, ERVMER34-1, EVA1C, F13A1, FAM110C, FBXW7, FKRP, GALT, GAREM1, GATC, GNB5, HELQ, HPCAL4, HSPBAP1, HSPG2,
IFIT1, IFNAR1, IFT122, INVS, IRAK2, ITFG1, JAK2, KIF1B, KIF26A, KLHL20, KSR2, LAPTM4A, LCP1, LMLN, LYPLA2, MED10, MEGF8, METTL25, METTL4, MFSD6, MID2, MPZL2, MSANTD3, MYH15, NEBL,
NFYB, NOL3, NOTCH3, NPDC1, NR1H2, NR4A1, NR4A2, OAF, PEX2, PLEC, PLSCR3, POLR2J, POMP, PRXL2C, PXYLP1, RAB11FIP4, RAB27B, RGPD2, RHBDD1, S100A14, SCNN1A, SLC1A1, SLC39A11, SLC44A2, SNRPF,
SNX33, SPIDR, SPRED1, STYX, SUPT7L, TACSTD2, TAF9B, TAPT1, TBC1D16, TBC1D32, TIMCC, TIMM9, TMEM102, TMEM134, TMEM147, TMEM59, TMUB2, TNFAIP8, TNKS2, TOM1, TOX2, TRAF3IP2, TRAF5, TSTD1, TULP4,
TUSC2, USP27X, VCF1, VGF, VPS13A, WDR25, XTBD1, YAF2, ZBED8L, ZBTB4, ZFP30, ZNF12, ZNF16, ZNF319, ZNF408, ZNF628, ZNF808, ZXDB, ZXDC
